CPC006 A375 6H-ct-200783-10.0
Homo sapiens, Enrichr library LINCS L1000 Chem Pert

Set type: genes differentially expressed after treatment with a drug or compound
Resource: https://clue.io/

Up-regulated or higher (65):
- ACTB (actin beta)
- ADH5 (alcohol dehydrogenase 5 (class III), chi polypeptide)
- ADRA1A (adrenoceptor alpha 1A)
- AMZ2 (archaelysin family metallopeptidase 2)
- ANGEL2 (angel homolog 2)
- ANKRD10 (ankyrin repeat domain 10)
- AP2S1 (adaptor related protein complex 2 subunit sigma 1)
- APOE (apolipoprotein E)
- ATN1 (atrophin 1)
- AURKA (aurora kinase A)
- AURKB (aurora kinase B)
- BBX (BBX high mobility group box domain containing)
- BSPRY (B-box and SPRY domain containing)
- C2orf42 (chromosome 2 open reading frame 42)
- C5 (complement C5)
- CACNA1B (calcium voltage-gated channel subunit alpha1 B)
- CALM3 (calmodulin 3)
- CCDC144A (coiled-coil domain containing 144A)
- CCKBR (cholecystokinin B receptor)
- CCL17 (C-C motif chemokine ligand 17)
- CCL25 (C-C motif chemokine ligand 25)
- CDH3 (cadherin 3)
- CDR2L (cerebellar degeneration related protein 2 like)
- COIL (coilin)
- CYP2C18 (cytochrome P450 family 2 subfamily C member 18)
- DCTN5 (dynactin subunit 5)
- DICER1 (dicer 1, ribonuclease III)
- DNAJC24 (DnaJ heat shock protein family (Hsp40) member C24)
- ELAC2 (elaC ribonuclease Z 2)
- EPOR (erythropoietin receptor)
- ERLIN1 (ER lipid raft associated 1)
- ETV2 (ETS variant transcription factor 2)
- FN1 (fibronectin 1)
- FOXC2 (forkhead box C2)
- GPR65 (G protein-coupled receptor 65)
- HSP90B1 (heat shock protein 90 beta family member 1)
- HSPH1 (heat shock protein family H (Hsp110) member 1)
- IDS (iduronate 2-sulfatase)
- IFNGR1 (interferon gamma receptor 1)
- IGHM (immunoglobulin heavy constant mu)
- ITGB3 (integrin subunit beta 3)
- LAP3 (leucine aminopeptidase 3)
- LOX (lysyl oxidase)
- MAT2A (methionine adenosyltransferase 2A)
- MBNL1 (muscleblind like splicing regulator 1)
- MELK (maternal embryonic leucine zipper kinase)
- MNAT1 (MNAT1 component of CDK activating kinase)
- NREP (neuronal regeneration related protein)
- ODR4 (odr-4 GPCR localization factor homolog)
- OR10H2 (olfactory receptor family 10 subfamily H member 2)
- OTOF (otoferlin)
- P4HA2 (prolyl 4-hydroxylase subunit alpha 2)
- PHGDH (phosphoglycerate dehydrogenase)
- PNLIPRP2 (pancreatic lipase related protein 2 (gene/pseudogene))
- PTK2B (protein tyrosine kinase 2 beta)
- RASGRP2 (RAS guanyl releasing protein 2)
- REG1CP (regenerating family member 1 gamma, pseudogene)
- TBC1D1 (TBC1 domain family member 1)
- TM9SF3 (transmembrane 9 superfamily member 3)
- UBE2C (ubiquitin conjugating enzyme E2 C)
- UBQLN2 (ubiquilin 2)
- VWA7 (von Willebrand factor A domain containing 7)
- WASHC4 (WASH complex subunit 4)
- ZCCHC24 (zinc finger CCHC-type containing 24)
- ZNF586 (zinc finger protein 586)

Down-regulated or lower (56):
- AGK (acylglycerol kinase)
- ALOX5AP (arachidonate 5-lipoxygenase activating protein)
- ARNT (aryl hydrocarbon receptor nuclear translocator)
- ASAP2 (ArfGAP with SH3 domain, ankyrin repeat and PH domain 2)
- ATP2C1 (ATPase secretory pathway Ca2+ transporting 1)
- BBS10 (Bardet-Biedl syndrome 10)
- BLOC1S1 (biogenesis of lysosomal organelles complex 1 subunit 1)
- BNIP3L (BCL2 interacting protein 3 like)
- CALM1 (calmodulin 1)
- CCDC33 (coiled-coil domain containing 33)
- CCDC40 (coiled-coil domain 40 molecular ruler complex subunit)
- CCL5 (C-C motif chemokine ligand 5)
- CCN2 (cellular communication network factor 2)
- CD27 (CD27 molecule)
- CD33 (CD33 molecule)
- CDC34 (cell division cycle 34, ubiquitin conjugating enzyme)
- CDK10 (cyclin dependent kinase 10)
- CEP57 (centrosomal protein 57)
- CFLAR (CASP8 and FADD like apoptosis regulator)
- DCP1A (decapping mRNA 1A)
- DLK1 (delta like non-canonical Notch ligand 1)
- DUSP3 (dual specificity phosphatase 3)
- DYRK1B (dual specificity tyrosine phosphorylation regulated kinase 1B)
- ECEL1 (endothelin converting enzyme like 1)
- EHMT1 (euchromatic histone lysine methyltransferase 1)
- FDFT1 (farnesyl-diphosphate farnesyltransferase 1)
- GCAT (glycine C-acetyltransferase)
- GINS3 (GINS complex subunit 3)
- GRIK3 (glutamate ionotropic receptor kainate type subunit 3)
- HESX1 (HESX homeobox 1)
- HIF1A (hypoxia inducible factor 1 subunit alpha)
- HLA-DMA (major histocompatibility complex, class II, DM alpha)
- HPCAL4 (hippocalcin like 4)
- HS3ST1 (heparan sulfate-glucosamine 3-sulfotransferase 1)
- KIF14 (kinesin family member 14)
- LINC01565 (long independently transcribed non-coding RNA 1565)
- LPCAT4 (lysophosphatidylcholine acyltransferase 4)
- LPGAT1 (lysophosphatidylglycerol acyltransferase 1)
- MFSD1 (major facilitator superfamily domain containing 1)
- MYDGF (myeloid derived growth factor)
- NPRL2 (NPR2 like, GATOR1 complex subunit)
- NRAS (NRAS proto-oncogene, GTPase)
- PLA2G15 (phospholipase A2 group XV)
- POP4 (POP4 ribonuclease P/MRP subunit)
- PPIA (peptidylprolyl isomerase A)
- PSD4 (pleckstrin and Sec7 domain containing 4)
- RAC2 (Rac family small GTPase 2)
- RANBP9 (RAN binding protein 9)
- SESN1 (sestrin 1)
- TDRD3 (tudor domain containing 3)
- THNSL1 (threonine synthase like 1)
- TSPOAP1 (TSPO associated protein 1)
- USP6NL (USP6 N-terminal like)
- ZNF148 (zinc finger protein 148)
- ZNF821 (zinc finger protein 821)
- ZNF83 (zinc finger protein 83)
